Experiment: lnc-OPC experiment 245
Species: Mus musculus
Database: LncRNA2Target, expression changes after lncRNA knockdown or overexpression

Genes that go up (596):
1600019K03Rik, 1700006J14Rik, 1700008H02Rik, 1700039M10Rik, 1700099I09Rik, 1700125G02Rik, 1810010K12Rik, 2010310C07Rik, 2510009E07Rik, 2610204G07Rik, 2810459M11Rik, 2900069G24Rik, 2900092O11Rik, 4930444E06Rik, 4930461C15Rik, 4930528J11Rik, 4930532G15Rik, 4930566N20Rik, 4930587E11Rik, 4933406L23Rik, 5033406O09Rik, 6530437J22Rik, 9130227L01Rik, 9230116N13Rik, 9430021M05Rik,
9930004E17Rik, A230083G16Rik, Aak1, Abca12, Abca2, Abcb6, Abcg2, Abl1, Abtb2, Acap3, Acly, Acss1, Acta2, Adam12, Adcy6, Adgrv1, Adipoq, Afap1l2, Agap1, Agrn, Agtrap, Aldh2, Amd1, Ammecr1l, Amot,
Amotl2, Ampd3, Amz1, Ankrd50, Apoe, Apol7b, Arhgap23, Arhgap35, Arhgap8, Arhgef10l, Arhgef11, Arhgef2, Arid2, Arpc5, Arpp19, Arvcf, Asap1, Asxl3, Atat1, Atf7ip, Atg2b, Atp11a, Atp2a2, Atp9a, Avpr1a,
B230398E01Rik, Bahcc1, BC049987, Bcat1, Bcl7a, Bdh1, Birc6, Bmi1, Bnip2, Brat1, Brd1, Brd2, Brwd1, Bscl2, Btf3-ps14, Btrc, C130073F10Rik, C230034O21Rik, Ca12, Cacna1g, Calcr, Calr, Camk1, Camk2a, Capn10,
Carhsp1, Casp4, Casp9, Castor2, Catsper4, Cbx5, Ccdc30, Ccnd3, Cd82, Cdc14a, Cdc42se1, Cdk19, Cdk6, Cdon, Celf1, Cep162, Cers4, Ces5a, Cfap92, Chd3, Chd4, Chd8, Chdh, Chrna4, Chrng,
Chst5, Cimap1c, Cipc, Clca3a1, Cldn11, Cldn19, Clmn, Cnot12, Cnpy2, Col11a1, Copa, Coro1c, Cox18, Cr1l, Crb2, Crebrf, Crybg1, Csk, Cstb, Cul9, Cyb5rl, Cyba, Cyp2j6, Cysrt1, D430019H16Rik,
Dchs1, Ddi2, Ddx3y, Dedd2, Desi2, Dhrs11, Dipk1b, Dkk1, Dll3, Dnah11, Dnah9, Dnal1, Dnmt3a, Dpyd, Dpysl5, DQ267102, Dusp26, E430024I08Rik, Efs, Ehmt2, Eif4e3, Emsy, Enpp2, Ep300, Epb41,
Epcip, Eps15l1, Etv3, Exoc3l4, F830016B08Rik, Fam135a, Fam3d, Fbxo21, Fbxo7, Fgf15, Fgfr1, Fhad1os2, Fhod3, Fignl2, Fkbp10, Fmo1, Foxe1, Fscn1, Fstl3, Fto, Fxyd6, Fzd2, G630018N14Rik, Gaa, Gal3st1,
Gapdhrt2, Garem1, Gas1, Gbp9, Glce, Gm11210, Gm11783, Gm11805, Gm11960, Gm12094, Gm12321, Gm12726, Gm13259, Gm13349, Gm13677, Gm14051, Gm14141, Gm14319, Gm14320, Gm15589, Gm15743, Gm15770, Gm15828, Gm16305, Gm16342,
Gm16470, Gm17025, Gm17230, Gm17638, Gm17956, Gm18254, Gm1826, Gm18588, Gm18622, Gm18905, Gm19554, Gm20371, Gm2044, Gm20760, Gm2199, Gm2367, Gm26566, Gm26991, Gm28578, Gm29787, Gm31306, Gm33570, Gm34821, Gm35040, Gm36041,
Gm36378, Gm3654, Gm36862, Gm38293, Gm39158, Gm4832, Gm4929, Gm5121, Gm5787, Gm6047, Gm6116, Gm6356, Gm7701, Gm8152, Gm8778, Gm8885, Gm9003, Gm9005, Gm9805, Gm9821, Golgb1, Gopc, Gpr37l1, Gpt2, Gramd1b,
Grb10, Grb2, Grik2, Grik3, Gsap, Gtf2i, Gtf2ird1, Gtf3c1, H2-Q4, H2-T23, Has3, Hcn2, Hdac2, Hfe, Hmgb3, Hnrnpd, Htr5b, Hyou1, Iars2, Id2, Id4, Igsf3, Ikbkb, Inpp5b, Insig1,
Iqcf3, Irf1, Irf7, Itgb4, Itih5, Itpr3, Iws1, Jmjd1c, Jpt1, Kbtbd11, Kcnt1, Kif13a, Kif16b, Kif21b, Kif26b, Kiz, Klf12, Klhl2, Knop1, Krt87, Lama5, Lamb1, Larp1, Lgr4, Lgr6,
Lifr, Lima1, Lipc, Lipo1, Litaf, Litchi, Lpar2, Lrp4, Lrrc63, Lrrn1, Lrtm2, Ltbp3, Macroh2a2, Maged1, Malat1, Maml1, Mat2a, Matn4, Mau2, Mbtd1, Mcf2l, Mcm9, Mcoln2, Med13l, Mef2d,
Meg3, Mfng, Mical3, Miga1, Mink1, Mir194-1, Mir1960, Mir26a-1, Mir340, Mir6896, Mir700, Mir7064, Mir7078, Mir9-2hg, Mllt3, Mllt6, Mmp14, Morc3, Mov10, Moxd1, Mpl, Mpp2, Mroh1, mt-Cytb, Mtcl2,
Mtf2, Mtmr10, Mtmr3, Mtr, Mtss2, Mtus1, Myh10, Myt1, n-R5s136, N4bp2, Natd1, Nav1, Nav3, Nbea, Ncan, Ncoa2, Ncor2, Nf2, Nfkb1, Nfkbib, Nid1, Nin, Nkx6-2, Nol4l, Nova2,
Nrarp, Nt5dc2, Numa1, Nxph1, Oas1c, Odad2, Olfml2a, Olig1, Opcml, Or11g7, Or13c3, Or9s14, Or9s18, Otud4, P4ha3, Pabpc4, Pag1, Pald1, Parp12, Pcbp4, Pcdh10, Pcdh17, Pcolce, Pcyox1l, Pde9a,
Pdia3, Pdia4, Pdia6, Pdlim2, Pea15a, Pim3, Pkd1, Pla2g7, Plcb3, Plekhd1os, Plekhh2, Plin3, Plxna4, Plxnb1, Pmp22, Poldip2, Polg, Pot1b, Pou2f3, Ppat, Ppme1, Ppp6r2, Pramel17, Prelp, Prkar2a,
Prkcq, Pskh1, Ptma, Pum2, Purb, Qtrt2, R3hdm2, Rab11fip4, Rab9b, Ralgapa2, Ran, Ranbp10, Rap1gap, Raver2, Rbfox2, Rbm5, Rflna, Rgcc, Rgs3, Ripor2, Rlbp1, Rnd1, Rnd2, Rnf126, Rnf144a,
Rnf38, Rtkn, Runx2, S100a14, Scamp5, Scara5, Scd1, Sec11c, Selenov, Sema5b, Serinc5, Sesn3, Setd5, Sf3b3, Shank2, Shfl, Six2, Skil, Slc12a2, Slc14a1, Slc22a17, Slc24a5, Slc30a3, Slc35f5, Slc45a4,
Slfn2, Slitrk2, Smad7, Smarcc2, Smim48, Snhg9, Snrnp40, Socs5, Socs7, Sorl1, Sox8, Sparc, Spast, Spata21, Spdye4c, Spen, Spink1, Sptb, Srsf2, Ssh1, Stard13, Stim2, Stk31, Stk38, Syne1,
Synpo, Synrg, Sypl1, Sytl2, Tbc1d14, Tbx4, Tcaf1, Tcf12, Tcf4, Tcf7l1, Tcf7l2, Tctn2, Tead2, Tent2, Tet3, Tfam, Tgm2, Tha1, Thsd7a, Timp3, Tmcc3, Tmed4, Tmeff1, Tmem106a, Tmem161b,
Tmem229b, Tmem70, Tmsb15l, Tns1, Tns2, Tnxa, Tox, Tpm2, Trim27, Trio, Tspan11, Ttc21b, Ttll4, Tub, Tulp4, Tut4, Txlna, Txndc11, Ubald1, Ube4b, Usf2, Usp20, Vav2, Vit, Vmn2r57,
Whrn, Wnt4, Wrnip1, Xpr1, Zbtb10, Zbtb20, Zcchc14, Zdhhc14, Zfp146, Zfp229, Zfp319, Zfp40, Zfp523, Zfp534, Zfp664, Zfp866, Zfx, Zkscan1, Zmym2, Zswim8, Zzef1

Genes that go down (649):
Klf6, Stim1, Msn, Necap2, Fyco1, Vopp1, Cap1, Ddah1, Sp6, A830008E24Rik, Fam120c, Agpat3, Habp2, Bcl2l13, Txnl4a, Cdh2, Slc25a17, Snx13, Dync1i2, Gm9697, Tbc1d9b, Thy1, Cav2, Irf5, Slc20a2,
Gemin8, Elovl5, Tpm3, Pten, Pdp1, Wbp2, Tmem117, Gm8807, Fem1b, Oat, Gm6311, Pigs, Fndc3b, Ca2, Oard1, Lysmd2, Scp2, Ctsb, Dmrt2, Odc1, Bpifb5, A730009L09Rik, Gm39164, Rigi, Tjp1,
Nlrp9b, Adk, Itgav, E330013P04Rik, Strap, Wwox, Lrrc58, Slc39a1, Homez, Ndufb9, Gm6900, Sgcb, Rabggtb, Tfg, Rcan3, Coq10b, Gm17383, Ptp4a1, Coxfa4, Srl, Plcb1, Dnaja1, Tmem9b, Gyg1, Cab39,
Map1a, Abhd4, Tigd4, Afap1l1, Urm1, Zfp683, Pdrg1, Tab2, Fndc3c1, Defb10, Bcap29, Ufm1, Mex3c, Ipo7, Gm30524, Pwwp3b, Tmem41b, Tmem38a, Sel1l3, Gnao1, Lrrc9, Tapt1, Smt3h2-ps4, Fndc5, Fam181a,
Cinp, Magee1, Khdc1b, Robo2, Gria1, Hipk1, Ciao2b, Sprr1a, Or2y11, Sdc4, Chaf1b, Fbxo36, Plpp1, Trim17, Kcnk2, Coa8, Mgat5, Atp2b3, 4632404M16Rik, Ppp2ca, Tbc1d19, Mapk8ip1, Sec61a1, Rab3gap2, Gja5,
Rab10, Golga7, Ccni, Gphn, Plagl1, Hopx, Rfx7, Polr3k, Hmgb2, Atxn10, Pex5l, Haus2, 4921536K21Rik, Stk3, Ubqln1, Sgta, Pfkm, Glrx3, Grem2, Iqcg, Itgb8, Ccnd1, Fthl17a, Mid2, Nell2,
Dusp3, Hlf, Ap3m2, Amz2, Syngr1, Gm16020, Atg12, Pcdhgb7, Ano3, Ctsd, Pithd1, Glb1, Dynll2, Stard3nl, Hpcal1, Cct8, Gm10054, Rtn1, Rhou, Matcap2, Kifap3, 1700001O22Rik, Ube3b, Igbp1, Aldh3a2,
Asb8, Bbs10, Itpkb, Glra4, Galnt4, Rny1, Gnai2, Gm2539, Fitm2, Rnf217, Ssxb13, Cplx1, Fbxl7, Nr1d1, Ugp2, Rp2, Psmc4, Prune2, Cap2, Gzf1, Psmd5, Mlc1, Gm10355, Slc6a19, Gm14487,
Mir6908, Ubash3b, Gm9710, Pisd, Ywhaz, Gm6498, Dok5, Sncb, Stard10, Igfbp5, Gm5362, Atp5mc3, Samd4b, Rcbtb2, Entpd5, Lxn, Rnf103, Cdip1, Gm31410, Osbpl1a, Gtpbp8, Copg2, Hycc1, Rgs6, Glipr2,
Celrr, Itga3, Net1, Rnf40, Slc39a8, C330018D20Rik, Platr10, Clec1b, Gm13201, Gucy2g, Slc39a13, Sparcl1, 4930428E07Rik, LOC102637012, Txndc9, Glycam1, Or4e2, Socs2, Gm15580, Cdipt, Mc2r, Mapkap1, 5730455P16Rik, Tmsb15b1, Eif3j1,
Pcgf3, Mmp2, Gm15793, Kif3b, Rnf13, Sulf2, 4930432E11Rik, Slc16a1, Cs, Slc6a15, Sumf1, Ptprv, Nkap, 2700069I18Rik, Atic, Dram2, 9230114K14Rik, Nicn1, Tars3, Twf1, Eif2s2, Panx2, Ghdc, Arl6ip5, Trib2,
Tcam1, Or8b3, Gna13, Cops5, Nat8f1, Fam124a, Gm14021, Gm11444, Gm30025, Rgs4, Ccn2, Wls, Ptafr, Klhl23, Mef2c, Ids, Kank4, Spr, Dync2i2, Ggt5, Rasa4, Ephx1, Ntng2, Adam10, Gm5447,
Srr, Hepacam, Cdk5rap3, Apbb1, Gm36635, Gm6059, Sema3e, Paip2b, Adam3, Gk, Adora1, Or8u8, Gm10163, Pex11g, Rhoa, Gm11755, Ccdc80, Ccdc190, Ankib1, Slc25a4, Cibar1, Pcnp, Mrc1, Zdhhc18, Frey1,
Rpl39-ps1, Phf24, Igdcc4, Oxr1, Gdf11, Irgm1, Il4, Rap2c, Gm6586, Gfap, Pfn2, Haus1, Axl, Gm7180, Tbccd1, Mir1947, Sesn1, Dync1li2, Sumo1, Ube2l6, Ednrb, Esrrb, Erbin, Spcs1, Mff,
Cfap46, Get4, Acp1, Ctnnd2, Nudt4, Nt5c1a, Agpat5, Slc39a12, Fam171b, Gpd1l, Setd7, Eif1b, Slfn14, Clic4, Gm5814, Timm29, Mon1a, Nrxn1, Smim15, Eme1, Phf19, Stxbp6, Vmn1r73, Dynlt3, Pdzd11,
Hsd17b7, Fsip2, Rcn2, Fmo5, mt-Nd2, Mslnl, Arhgap21, Cyb5r1, Dgkk, Mmgt1, Mlst8, P3h2, Fh1, Hdac6, Gabra4, Dglucy, Chl1, Gm5087, Kcnma1, Abhd8, Agps, Gja1, Rnf32, Mrps14, Vps4a,
Adamts2, 4833439L19Rik, Exoc4, Lamp2, Strip2, Obox6-ps1, Adam15, Rexo5, Gm4575, Anapc16, Fam149a, Cox6b1, Pitpna, Ptdss1, Rap1b, Tmx2, 7530416G11Rik, Gm13493, Gm15454, Gm10829, Exosc10, Idi1, Rpl17-ps8, Vsir, Ap2m1,
Csnk1g1, Atp5pb, Meiob, Mrps33, Snhg3, Gpr84, Pde6d, Prex2, Tbc1d22a, Prelid3b, Bphl, Tmem65, Sfxn5, Tasl, Tasp1, Ush1c, Nid2, Gm46411, Capn2, Gm5303, Scarb2, Mettl9, S1pr1, Psat1, Hsbp1,
Bmerb1, Tmem184c, Dtna, Ppp1cb, Ndufs1, Timm8a1, Get1, Larp4, Ric3, Nim1k, Dennd10, Or4x11, Sema6d, Cat, Zbtb4, Rbfox3, Plxnc1, Bak1, Cyb5r4, Mttp, Megf9, Acsl6, Galnt17, Gm15066, Map6,
Ctsz, Gm34069, Rab5c, Eif4ebp1, Tm9sf4, 1700120B22Rik, Uqcrfs1, Polr1f, Tex2, Gm3800, Rsrc1, Lrp11, Trip4, Alg14, Serpinb6a, Slc1a2, Tmem178b, Cbll1, Anks4b, Nudt21, Pkig, Ntf3, Dhrs1, Ank2, AU040320,
Tlcd4, Mapkapk3, Tafa1, Ccdc47, Cd151, Bcr, Anapc15, Kcnj16, Psmc3, Gm33782, Uck1, Fuca1, A930005H10Rik, Bpnt2, Myzap, Ube2l3, Reps2, Sh2b1, Mrps25, Slc25a3, Polr2m, Magt1, Ncs1, Gm10819, Desi1,
A930004D18Rik, Lin7a, Gm8817, Aars2, Brip1os, Nkapd1, Dip2a, Nit2, Ubac1, Dhfr, Pfkp, Dner, Slc24a4, Cdkn1a, Zmat3, Grm7, Grm5, Ppp3ca, Fbxw2, Fam236e, Atp5mj, Adcy1, Vasp, Gm18592, Hadha,
Crim1, Ldb3, Ppp6r1, Mir874, Adamtsl1, Gm14774, Amigo1, Saraf, Tubb4b, Tnnt3, Klrb1-ps1, Rps19-ps6, Fzd4, Ccng1, Gm3333, Aifm2, Nrcam, Nkd2, Med21, Gucy1b1, Denr, Wwtr1, Cldn12, Vamp3, Qsox1,
Gmpr, Cldnd1, Rasl10b, Tax1bp1, Chst7, Gm9616, Gm18010, Maoa, Syt12, Pth2r, C920006O11Rik, Cacna2d3, Gm42047, Cstf2t, 2310026I22Rik, Abcd3, Mgat4e, Plekhg1, Pcmt1, St6gal2, Gramd2b, Gm8288, Gm12191, Tnnc2, Flot1,
Tubb2a, Gpm6b, Marchf2, Cd200, Pacc1, Gm41183, Gm5546, Tead1, Taf12, Mipol1, Zfp992, Pcdhgb5, Myo5b, Gm16686, Gm13325, Gm32834, Fcamr, Wdr45b, Gm29638, Clpb, Elobl, Fcgbpl1, Pip4p2, Sesn2, Gm19391,
Sf3b4, Fam199x, Rpusd1, Them5, Lpgat1, Dpysl3, Abcc12, Extl1, Bola3, Gabarapl1, Slc36a2, Gm31452, Lrrk2, Tle5, Tspan7, Gm3095, Elp4, Ghr, Snap23, Or10ac1, Rdm1, Ogfrl1, Scrn3, Slc66a3
